Set: crizotinib_A-172
Species: Homo sapiens
Database: Harmonizome dataset Tahoe Therapeutics Tahoe 100M Perturbation Atlas
Description: crizotinib perturbation in A-172 cell line (Tahoe Therapeutics)
Set type: drug perturbation
Association: gene-drug perturbation associations by differential expression of gene following drug perturbation
Measurement: gene expression by RNA-seq

Increased expression (100):
KCNMA1, SLC39A11, AUTS2, ABCA1, SCD, SLC5A3, AKT3, DLG1, FNIP1, GPC6, RABGEF1, CD109, GOLGA4, CDH13, DIP2C, NAV2, SBF2, ATP13A3, ZEB1, SPIRE1, SEMA5A, ANKRD11, YWHAQ, HIVEP2, GBE1,
ARHGEF10, HELZ, FMNL2, ZNF292, ARHGAP12, MLLT10, FBXL7, HDAC9, CYLD, KDM6A, NFAT5, ANKRD10, DYRK1A, VEGFA, MSI2, FSD1L, AFDN, MAP4K4, JAZF1, MDM2, BACE2, KMT2C, MMAB, RB1CC1, ZBTB7C,
GULP1, GFPT1, NBAS, PBX3, WDFY3, DST, ADAM17, PRKAG2, SSBP2, KLF7, SQSTM1, AHNAK2, TNKS, DENND1A, MSN, COPA, LCOR, VOPP1, TTC3, VPS13C, AFF3, GOLGB1, NEK7, GLS2, OGA,
MEF2A, CCNY, ITPR1, GRB10, RICTOR, PUM2, LINGO2, HIVEP1, DCAF6, AGAP1, TOX, ZFAND3, RPS6KA2, SUCO, DSCAM, EGFR, DCUN1D4, PDK3, RAB18, TENT4A, PALS2, CEP170, ARHGAP21, EIF2AK3, ARL8B

Decreased expression (100):
- VIM (vimentin)
- GAPDH (glyceraldehyde-3-phosphate dehydrogenase)
- HSPA5 (heat shock protein family A (Hsp70) member 5)
- TMSB10 (thymosin beta 10)
- MT2A (metallothionein 2A)
- SPARC (secreted protein acidic and cysteine rich)
- UBC (ubiquitin C)
- SERPINE1 (serpin family E member 1)
- PTMA (prothymosin alpha)
- LOX (lysyl oxidase)
- AHNAK (AHNAK nucleoprotein)
- CD44 (CD44 molecule (IN blood group))
- COL3A1 (collagen type III alpha 1 chain)
- FBN1 (fibrillin 1)
- S100A10 (S100 calcium binding protein A10)
- HSP90B1 (heat shock protein 90 beta family member 1)
- S100A6 (S100 calcium binding protein A6)
- HLA-B (major histocompatibility complex, class I, B)
- POTEF (POTE ankyrin domain family member F)
- COL1A2 (collagen type I alpha 2 chain)
- CALR (calreticulin)
- MARCKS (myristoylated alanine rich protein kinase C substrate)
- LOC112694756 (uncharaterized LOC112694756)
- IFITM3 (interferon induced transmembrane protein 3)
- ANXA2 (annexin A2)
- IFITM1 (interferon induced transmembrane protein 1)
- MX2 (MX dynamin like GTPase 2)
- SAMD9 (sterile alpha motif domain containing 9)
- STAT1 (signal transducer and activator of transcription 1)
- TAGLN2 (transgelin 2)
- PDIA3 (protein disulfide isomerase family A member 3)
- COL5A2 (collagen type V alpha 2 chain)
- STC1 (stanniocalcin 1)
- MAP1B (microtubule associated protein 1B)
- HLA-C (major histocompatibility complex, class I, C)
- NAV1 (neuron navigator 1)
- LDHA (lactate dehydrogenase A)
- PODXL (podocalyxin like)
- NUCKS1 (nuclear casein kinase and cyclin dependent kinase substrate 1)
- IFI16 (interferon gamma inducible protein 16)
- CANX (calnexin)
- RPL23 (ribosomal protein L23)
- SLC38A1 (solute carrier family 38 member 1)
- COL5A1 (collagen type V alpha 1 chain)
- RPS27A (ribosomal protein S27a)
- HLA-E (major histocompatibility complex, class I, E)
- TPT1 (tumor protein, translationally-controlled 1)
- PARP14 (poly(ADP-ribose) polymerase family member 14)
- HSP90AB1 (heat shock protein 90 alpha family class B member 1)
- CSTB (cystatin B)
- MT1X (metallothionein 1X)
- PKM (pyruvate kinase M1/2)
- ZFP36L1 (ZFP36 like 1 zinc finger CCCH-type)
- RNF213 (ring finger protein 213)
- CALM1 (calmodulin 1)
- PLOD2 (procollagen-lysine,2-oxoglutarate 5-dioxygenase 2)
- PRSS23 (serine protease 23)
- FTL (ferritin light chain)
- CD99 (CD99 molecule (Xg blood group))
- IFIT3 (interferon induced protein with tetratricopeptide repeats 3)
- ENO1 (enolase 1)
- RPLP1 (ribosomal protein lateral stalk subunit P1)
- TXNIP (thioredoxin interacting protein)
- RPL28 (ribosomal protein L28)
- SLC25A37 (solute carrier family 25 member 37)
- GNAS (GNAS complex locus)
- CDK6 (cyclin dependent kinase 6)
- HSP90AA1 (heat shock protein 90 alpha family class A member 1)
- VDAC1 (voltage dependent anion channel 1)
- PLAT (plasminogen activator, tissue type)
- RSAD2 (radical S-adenosyl methionine domain containing 2)
- COL8A1 (collagen type VIII alpha 1 chain)
- IFI6 (interferon alpha inducible protein 6)
- JUN (Jun proto-oncogene, AP-1 transcription factor subunit)
- P4HB (prolyl 4-hydroxylase subunit beta)
- IFIH1 (interferon induced with helicase C domain 1)
- TM4SF1 (transmembrane 4 L six family member 1)
- CAVIN1 (caveolae associated protein 1)
- DKK3 (dickkopf Wnt signaling pathway inhibitor 3)
- ATP1B1 (ATPase Na+/K+ transporting subunit beta 1)
- PDIA4 (protein disulfide isomerase family A member 4)
- DKK1 (dickkopf Wnt signaling pathway inhibitor 1)
- RPS24 (ribosomal protein S24)
- LMNA (lamin A/C)
- AKAP12 (A-kinase anchoring protein 12)
- CTSB (cathepsin B)
- LGALS1 (galectin 1)
- EIF1 (eukaryotic translation initiation factor 1)
- PRRC2C (proline rich coiled-coil 2C)
- OAS3 (2'-5'-oligoadenylate synthetase 3)
- MYL12B (myosin light chain 12B)
- H3-3B (H3.3 histone B)
- IER3 (immediate early response 3)
- CKAP4 (cytoskeleton associated protein 4)
- NAP1L1 (nucleosome assembly protein 1 like 1)
- SP100 (SP100 nuclear body protein)
- RPL35A (ribosomal protein L35a)
- S100A11 (S100 calcium binding protein A11)
- CDH2 (cadherin 2)
- TFPI (tissue factor pathway inhibitor)
